Organism: Homo sapiens
Source: Harmonizome dataset LINCS L1000 CMAP Signatures of Differentially Expressed Genes for Small Molecules
Set type: small molecule perturbation
Association: gene-small molecule associations by differential expression of gene following small molecule perturbation
Measurement: gene expression by L1000 assay

Increased expression (74):
1060P11.3 ABAT ADD3 ADO AGT AKAP8 ALB ALDOB ARPP19 ATXN1 BAG3 BEX4 BRD4 CCND2 CHERP CLC COL15A1 CRABP2 CXCL8 DEFA4 DNAJB1 DNAJB9 EREG FABP1 FAM3C
GATM GLS GPM6A GSTM3 H1-2 HHEX HSPA1A HSPA6 HSPD1 ID4 KCNJ16 KCTD12 LAMP1 LGALS2 LOC100505650 MAP1LC3B MAST3 MEF2C MEX3C MICB MS4A3 MXI1 NTRK2 PCDH9 PDZK1
PEG3 POSTN PTGER4 PTP4A1 QPRT RAB11FIP1 RAPGEF2 RNF128 RNMT RSL1D1 SLC30A1 SMNDC1 SNX10 SPON1 SPRY2 SST STC2 TAF1D TIMP3 UBE2E3 WT1 XIST YKT6 ZFP36L2

Decreased expression (102):
- ABCC4 (ATP binding cassette subfamily C member 4 (PEL blood group))
- ACP3 (acid phosphatase 3)
- ACTG2 (actin gamma 2, smooth muscle)
- AGTR1 (angiotensin II receptor type 1)
- ALCAM (activated leukocyte cell adhesion molecule)
- ALDH1A2 (aldehyde dehydrogenase 1 family member A2)
- ALDH1A3 (aldehyde dehydrogenase 1 family member A3)
- ALDH3A2 (aldehyde dehydrogenase 3 family member A2)
- APOBEC3B (apolipoprotein B mRNA editing enzyme catalytic subunit 3B)
- AQP3 (aquaporin 3 (Gill blood group))
- BASP1 (brain abundant membrane attached signal protein 1)
- BLVRA (biliverdin reductase A)
- C2CD5 (C2 calcium dependent domain containing 5)
- CANT1 (calcium activated nucleotidase 1)
- CCNB2 (cyclin B2)
- CDC25B (cell division cycle 25B)
- CEACAM5 (CEA cell adhesion molecule 5)
- CENPU (centromere protein U)
- CIRBP (cold inducible RNA binding protein)
- COL1A2 (collagen type I alpha 2 chain)
- COPS3 (COP9 signalosome subunit 3)
- CREB3L1 (cAMP responsive element binding protein 3 like 1)
- CRYBG1 (crystallin beta-gamma domain containing 1)
- CSRP1 (cysteine and glycine rich protein 1)
- DBT (dihydrolipoamide branched chain transacylase E2)
- DDX3Y (DEAD-box helicase 3 Y-linked)
- DES (desmin)
- EIF1AY (eukaryotic translation initiation factor 1A Y-linked)
- ERBB2 (erb-b2 receptor tyrosine kinase 2)
- FOLH1 (folate hydrolase 1)
- FSTL1 (follistatin like 1)
- GALNT7 (polypeptide N-acetylgalactosaminyltransferase 7)
- GLRX (glutaredoxin)
- HDAC1 (histone deacetylase 1)
- HMGCS1 (3-hydroxy-3-methylglutaryl-CoA synthase 1)
- HOXC6 (homeobox C6)
- HPGD (15-hydroxyprostaglandin dehydrogenase)
- IGFBP6 (insulin like growth factor binding protein 6)
- ITGA5 (integrin subunit alpha 5)
- KDM5D (lysine demethylase 5D)
- KLK2 (kallikrein related peptidase 2)
- KLK3 (kallikrein related peptidase 3)
- KRT15 (keratin 15)
- LBR (lamin B receptor)
- LGALS3BP (galectin 3 binding protein)
- LIG1 (DNA ligase 1)
- LIMCH1 (LIM and calponin homology domains 1)
- LOXL1 (lysyl oxidase like 1)
- MAGED2 (MAGE family member D2)
- MATN2 (matrilin 2)
- MCM5 (minichromosome maintenance complex component 5)
- MLPH (melanophilin)
- MSMB (microseminoprotein beta)
- MT2A (metallothionein 2A)
- MYH11 (myosin heavy chain 11)
- NANS (N-acetylneuraminate synthase)
- NCAPG (non-SMC condensin I complex subunit G)
- NKX3-1 (NK3 homeobox 1)
- NMU (neuromedin U)
- NPY (neuropeptide Y)
- NRN1 (neuritin 1)
- NUCKS1 (nuclear casein kinase and cyclin dependent kinase substrate 1)
- NUP88 (nucleoporin 88)
- ODC1 (ornithine decarboxylase 1)
- PCLAF (PCNA clamp associated factor)
- PCNA (proliferating cell nuclear antigen)
- PDGFA (platelet derived growth factor subunit A)
- PDLIM5 (PDZ and LIM domain 5)
- PEMT (phosphatidylethanolamine N-methyltransferase)
- PIR (pirin)
- PLA1A (phospholipase A1 member A)
- POLE2 (DNA polymerase epsilon 2, accessory subunit)
- PPIE (peptidylprolyl isomerase E)
- PSIP1 (PC4 and SRSF1 interacting protein 1)
- PSMA7 (proteasome 20S subunit alpha 7)
- RAP1GAP (RAP1 GTPase activating protein)
- RPL37A (ribosomal protein L37a)
- RPL38 (ribosomal protein L38)
- RPS11 (ribosomal protein S11)
- RPS4Y1 (ribosomal protein S4 Y-linked 1)
- RRM1 (ribonucleotide reductase catalytic subunit M1)
- SELENBP1 (selenium binding protein 1)
- SERPINE2 (serpin family E member 2)
- SLC11A2 (solute carrier family 11 member 2)
- SLC25A13 (solute carrier family 25 member 13)
- SMARCC1 (SWI/SNF related BAF chromatin remodeling complex subunit C1)
- SMS (spermine synthase)
- SORL1 (sortilin related receptor 1)
- SPDEF (SAM pointed domain containing ETS transcription factor)
- SRSF5 (serine and arginine rich splicing factor 5)
- TARP (TCR gamma alternate reading frame protein)
- TFPI (tissue factor pathway inhibitor)
- TLCD3A (TLC domain containing 3A)
- TMSB15A (thymosin beta 15A)
- TOX3 (TOX high mobility group box family member 3)
- TPM2 (tropomyosin 2)
- TRIM16 (tripartite motif containing 16)
- TRMT5 (tRNA methyltransferase 5)
- UAP1 (UDP-N-acetylglucosamine pyrophosphorylase 1)
- USP22 (ubiquitin specific peptidase 22)
- XBP1 (X-box binding protein 1)
- YWHAE (tyrosine 3-monooxygenase/tryptophan 5-monooxygenase activation protein epsilon)

Gene list: BRD-K91701654_70970_VCAP_24.0_h_10.0_um
